# Papaverine

Organism: Homo sapiens
Source: Harmonizome dataset DeepCoverMOA Drug Mechanisms of Action
Set type: drug perturbation
Association: gene-small molecule associations by differential expression of gene following small molecule perturbation
Measurement: protein expression by mass spectrometry

A benzylisoquinoline alkaloid that is isoquinoline substituted by methoxy groups at positions 6 and 7 and a 3,4-dimethoxybenzyl group at position 1. It has been isolated from Papaver somniferum. (Chemical Entities of Biological Interest Ontology, CHEBI_28241)

High expression (99):
- NIBAN1 (niban apoptosis regulator 1)
- EIF4EBP1 (eukaryotic translation initiation factor 4E binding protein 1)
- FGF19 (fibroblast growth factor 19)
- COA4 (cytochrome c oxidase assembly factor 4 homolog)
- ARG2 (arginase 2)
- PCK2 (phosphoenolpyruvate carboxykinase 2, mitochondrial)
- ZNF22 (zinc finger protein 22)
- SLFN5 (schlafen family member 5)
- TSPAN31 (tetraspanin 31)
- JPT1 (Jupiter microtubule associated homolog 1)
- CHAC1 (ChaC glutathione specific gamma-glutamylcyclotransferase 1)
- UPP1 (uridine phosphorylase 1)
- HOXA9 (homeobox A9)
- PLEKHA2 (pleckstrin homology domain containing A2)
- LTBP3 (latent transforming growth factor beta binding protein 3)
- RBCK1 (RANBP2-type and C3HC4-type zinc finger containing 1)
- RNFT2 (ring finger protein, transmembrane 2)
- MT1L (metallothionein 1L (pseudogene))
- GDF15 (growth differentiation factor 15)
- PAQR7 (progestin and adipoQ receptor family member 7)
- MT1X (metallothionein 1X)
- HINT2 (histidine triad nucleotide binding protein 2)
- GPRC5A (G protein-coupled receptor class C group 5 member A)
- FZD3 (frizzled class receptor 3)
- GPT2 (glutamic--pyruvic transaminase 2)
- PYGM (glycogen phosphorylase, muscle associated)
- THSD4 (thrombospondin type 1 domain containing 4)
- NRIP1 (nuclear receptor interacting protein 1)
- VWA5A (von Willebrand factor A domain containing 5A)
- MT2A (metallothionein 2A)
- FANCC (FA complementation group C)
- NKD2 (NKD inhibitor of Wnt signaling pathway 2)
- H1-0 (H1.0 linker histone)
- TMEM260 (transmembrane protein 260)
- ESRP1 (epithelial splicing regulatory protein 1)
- NCBP2AS2 (NCBP2 antisense 2 (head to head))
- ATP6V1F (ATPase H+ transporting V1 subunit F)
- CES2 (carboxylesterase 2)
- SDCCAG8 (SHH signaling and ciliogenesis regulator SDCCAG8)
- NGFR (nerve growth factor receptor)
- ARPIN (actin related protein 2/3 complex inhibitor)
- TBC1D8 (TBC1 domain family member 8)
- SYTL1 (synaptotagmin like 1)
- GHITM (growth hormone inducible transmembrane protein)
- KCTD6 (potassium channel tetramerization domain containing 6)
- FAM219A (family with sequence similarity 219 member A)
- RBL2 (RB transcriptional corepressor like 2)
- KRT222 (keratin 222)
- ALDH3B1 (aldehyde dehydrogenase 3 family member B1)
- OSBPL7 (oxysterol binding protein like 7)
- PIGW (phosphatidylinositol glycan anchor biosynthesis class W)
- TIMM8A (translocase of inner mitochondrial membrane 8A)
- SIPA1L2 (signal induced proliferation associated 1 like 2)
- BANF1 (barrier to autointegration nuclear assembly factor 1)
- MTRES1 (mitochondrial transcription rescue factor 1)
- COX6B1 (cytochrome c oxidase subunit 6B1)
- LAMC3 (laminin subunit gamma 3)
- MT1E (metallothionein 1E)
- KDM4D (lysine demethylase 4D)
- TRMT2B (tRNA methyltransferase 2B)
- COX5A (cytochrome c oxidase subunit 5A)
- R3HDM4 (R3H domain containing 4)
- FAM89A (family with sequence similarity 89 member A)
- SLC1A4 (solute carrier family 1 member 4)
- LRP11 (LDL receptor related protein 11)
- NR3C1 (nuclear receptor subfamily 3 group C member 1)
- MRPL12 (mitochondrial ribosomal protein L12)
- MEX3A (mex-3 RNA binding family member A)
- DEDD2 (death effector domain containing 2)
- PHGDH (phosphoglycerate dehydrogenase)
- C19orf25 (chromosome 19 open reading frame 25)
- TPCN1 (two pore segment channel 1)
- SLC7A11 (solute carrier family 7 member 11)
- SELENOH (selenoprotein H)
- TANGO2 (transport and golgi organization 2 homolog)
- ADIRF (adipogenesis regulatory factor)
- WIPI1 (WD repeat domain, phosphoinositide interacting 1)
- COX5B (cytochrome c oxidase subunit 5B)
- PDCD4 (programmed cell death 4)
- ENTPD6 (ectonucleoside triphosphate diphosphohydrolase 6)
- KIAA1191 (KIAA1191)
- SLC6A9 (solute carrier family 6 member 9)
- TMEM192 (transmembrane protein 192)
- HBA1 (hemoglobin subunit alpha 1)
- BRK1 (BRICK1 subunit of SCAR/WAVE actin nucleating complex)
- ZFTRAF1 (zinc finger TRAF-type and ring finger containing 1)
- E4F1 (E4F transcription factor 1)
- CHID1 (chitinase domain containing 1)
- CD55 (CD55 molecule (Cromer blood group))
- ATXN1L (ataxin 1 like)
- SF3B5 (splicing factor 3b subunit 5)
- POLR2M (RNA polymerase II subunit M)
- SDSL (serine dehydratase like)
- TRIB3 (tribbles pseudokinase 3)
- GLRX2 (glutaredoxin 2)
- CRAT (carnitine O-acetyltransferase)
- DHRS3 (dehydrogenase/reductase 3)
- GVINP1 (GTPase, very large interferon inducible pseudogene 1)
- LSM11 (LSM11, U7 small nuclear RNA associated)

Low expression (100):
ADPRH, TRIM29, KSR2, PTPRB, LRIG3, SLC26A11, LRP1, PIK3C2B, KMT2B, ADCY9, DCHS1, SAXO6, FGG, EPDR1, SLC6A6, TRIB1, OSGIN1, TDRD9, CARD8, EGR1, IFNAR1, DEPDC1B, SHLD2, PCSK9, HMOX1,
TNFRSF10D, CCN3, ZCCHC2, MITD1, TNFSF9, ZRANB1, BAHCC1, KLHL21, ARHGEF28, NAGS, TCHP, FAT4, SCD, SUPT7L, TRIM11, AEN, TRIML2, DNAJA1, CPA4, N4BP3, HMGCS1, FDFT1, RPUSD1, DEPDC7, DDX4,
MYBPC1, ZNF484, LDLR, PPP2R3A, PLEKHJ1, EWSR1, SEMA7A, TOB1, TMEM222, HIVEP2, DST, PFN2, TTC31, CCNB1, FGFBP1, SPAG5, RGPD8, LYSMD2, CDC123, BMP4, WEE1, IQCJ-SCHIP1, PLK1, JUN, HRH1,
UBE2S, SYDE1, KPNA2, GJC1, ZNF160, SQSTM1, ZNF584, CDC6, RPL26, SLX4, PTOV1, TENM2, DUSP14, CCNB2, JAGN1, IP6K2, CHSY3, HECW1, DUSP5, ABHD4, FAM171A2, MPHOSPH9, GPC1, IL6ST, CCNA1

Link: https://pubchem.ncbi.nlm.nih.gov/compound/4680
